# CPC010 MCF7 24H-cladribine-10.0

Organism: Homo sapiens
Source: Enrichr library LINCS L1000 Chem Pert
Set type: genes differentially expressed after treatment with a drug or compound
Resource: https://clue.io/

Up-regulated or higher (100):
- CRTC3 (CREB regulated transcription coactivator 3)
- CHMP7 (charged multivesicular body protein 7)
- DPM2 (dolichyl-phosphate mannosyltransferase subunit 2, regulatory)
- DRD1 (dopamine receptor D1)
- HLF (HLF transcription factor, PAR bZIP family member)
- ARHGAP25 (Rho GTPase activating protein 25)
- AK2 (adenylate kinase 2)
- PCLAF (PCNA clamp associated factor)
- ATXN1 (ataxin 1)
- F3 (coagulation factor III, tissue factor)
- UBQLN2 (ubiquilin 2)
- C6orf62 (chromosome 6 open reading frame 62)
- FXR1 (FMR1 autosomal homolog 1)
- GNL3L (G protein nucleolar 3 like)
- ALDH8A1 (aldehyde dehydrogenase 8 family member A1)
- ADH5 (alcohol dehydrogenase 5 (class III), chi polypeptide)
- ZWINT (ZW10 interacting kinetochore protein)
- HEBP1 (heme binding protein 1)
- CARTPT (CART prepropeptide)
- NUP133 (nucleoporin 133)
- ADAM20 (ADAM metallopeptidase domain 20)
- BGN (biglycan)
- CREB1 (cAMP responsive element binding protein 1)
- ASCL3 (achaete-scute family bHLH transcription factor 3)
- NOC2L (NOC2 like nucleolar associated transcriptional repressor)
- APOE (apolipoprotein E)
- ATP2B1 (ATPase plasma membrane Ca2+ transporting 1)
- ACSBG1 (acyl-CoA synthetase bubblegum family member 1)
- EPN2 (epsin 2)
- APEH (acylaminoacyl-peptide hydrolase)
- TP53 (tumor protein p53)
- CASP10 (caspase 10)
- ELOVL6 (ELOVL fatty acid elongase 6)
- DUSP22 (dual specificity phosphatase 22)
- CEP83 (centrosomal protein 83)
- SH3BP5 (SH3 domain binding protein 5)
- IQGAP1 (IQ motif containing GTPase activating protein 1)
- NVL (nuclear VCP like)
- CACYBP (calcyclin binding protein)
- CACNA1I (calcium voltage-gated channel subunit alpha1 I)
- GPATCH8 (G-patch domain containing 8)
- NR1H2 (nuclear receptor subfamily 1 group H member 2)
- CD47 (CD47 molecule)
- FOXL1 (forkhead box L1)
- FOXC2 (forkhead box C2)
- HLTF (helicase like transcription factor)
- CFLAR (CASP8 and FADD like apoptosis regulator)
- METTL4 (methyltransferase 4, N6-adenosine)
- DDX31 (DEAD-box helicase 31)
- APPBP2 (amyloid beta precursor protein binding protein 2)
- KRT31 (keratin 31)
- TRIM13 (tripartite motif containing 13)
- ARPC2 (actin related protein 2/3 complex subunit 2)
- JMJD7 (jumonji domain containing 7)
- FAS (Fas cell surface death receptor)
- HCG4B (HLA complex group 4B)
- ARHGEF7 (Rho guanine nucleotide exchange factor 7)
- B9D2 (B9 domain containing 2)
- ASAP3 (ArfGAP with SH3 domain, ankyrin repeat and PH domain 3)
- STXBP1 (syntaxin binding protein 1)
- CD4 (CD4 molecule)
- ARPC4 (actin related protein 2/3 complex subunit 4)
- CCDC177 (coiled-coil domain containing 177)
- CFH (complement factor H)
- CEP85 (centrosomal protein 85)
- MISP (mitotic spindle positioning)
- ENC1 (ectodermal-neural cortex 1)
- LOC100170939
- BNC2 (basonuclin zinc finger protein 2)
- ABCA6 (ATP binding cassette subfamily A member 6)
- ABCA5 (ATP binding cassette subfamily A member 5)
- AFF1 (ALF transcription elongation factor 1)
- DDB2 (damage specific DNA binding protein 2)
- CST6 (cystatin E/M)
- IL21R (interleukin 21 receptor)
- GULP1 (GULP PTB domain containing engulfment adaptor 1)
- RPAP1 (RNA polymerase II associated protein 1)
- ABCF2 (ATP binding cassette subfamily F member 2)
- MBNL2 (muscleblind like splicing regulator 2)
- AP1M2 (adaptor related protein complex 1 subunit mu 2)
- TAX1BP3 (Tax1 binding protein 3)
- CA4 (carbonic anhydrase 4)
- NOSIP (nitric oxide synthase interacting protein)
- CAPN10 (calpain 10)
- ERBB2 (erb-b2 receptor tyrosine kinase 2)
- CYP2A7P1 (cytochrome P450 family 2 subfamily A member 7 pseudogene 1)
- IL16 (interleukin 16)
- IGFBP1 (insulin like growth factor binding protein 1)
- ARL4A (ARF like GTPase 4A)
- CDH8 (cadherin 8)
- CRY2 (cryptochrome circadian regulator 2)
- ASCL1 (achaete-scute family bHLH transcription factor 1)
- BTN2A2 (butyrophilin subfamily 2 member A2)
- CRYZ (crystallin zeta)
- DCAF6 (DDB1 and CUL4 associated factor 6)
- ELAVL2 (ELAV like RNA binding protein 2)
- CEBPD (CCAAT enhancer binding protein delta)
- FOXN3 (forkhead box N3)
- ADCYAP1 (adenylate cyclase activating polypeptide 1)
- USP19 (ubiquitin specific peptidase 19)

Down-regulated or lower (31):
ANKRD36BP2, BAD, CALML4, CCNC, CD3G, CEND1, CEP104, CHML, CNIH1, DAXX, DEFB1, EI24, EML3, FAM184A, FBN1, GPATCH3, IRS4, LPGAT1, LSR, NPC1, NUSAP1, OXCT1, P4HA2, PIK3R3, PPID,
STAT5B, TFDP1, TIMM9, ZNRF4, ZP2, ZRSR2
